vigabatrin-2452
Homo sapiens, Harmonizome dataset CMAP Signatures of Differentially Expressed Genes for Small Molecules

Set type: small molecule perturbation
Association: gene-small molecule associations by differential expression of gene following small molecule perturbation
Measurement: gene expression by microarray

Increased expression (100):
- ABCA1 (ATP binding cassette subfamily A member 1)
- ABCG1 (ATP binding cassette subfamily G member 1)
- APLP2 (amyloid beta precursor like protein 2)
- APOLD1 (apolipoprotein L domain containing 1)
- AREG (amphiregulin)
- ARL4C (ARF like GTPase 4C)
- ATP2A3 (ATPase sarcoplasmic/endoplasmic reticulum Ca2+ transporting 3)
- ATP6V1C1 (ATPase H+ transporting V1 subunit C1)
- ATXN3 (ataxin 3)
- AXL (AXL receptor tyrosine kinase)
- BCL2L1 (BCL2 like 1)
- CCDC106 (coiled-coil domain containing 106)
- CCDC85C (coiled-coil domain containing 85C)
- CCL22 (C-C motif chemokine ligand 22)
- CD36 (CD36 molecule (CD36 blood group))
- CD38 (CD38 molecule)
- CD86 (CD86 molecule)
- CDK13 (cyclin dependent kinase 13)
- CDKN1C (cyclin dependent kinase inhibitor 1C)
- CFLAR (CASP8 and FADD like apoptosis regulator)
- CHN2 (chimerin 2)
- CREM (cAMP responsive element modulator)
- CSGALNACT1 (chondroitin sulfate N-acetylgalactosaminyltransferase 1)
- DNAH17 (dynein axonemal heavy chain 17)
- DNAJB12 (DnaJ heat shock protein family (Hsp40) member B12)
- DOCK4 (dedicator of cytokinesis 4)
- DUSP4 (dual specificity phosphatase 4)
- EIF5A2 (eukaryotic translation initiation factor 5A2)
- EZH1 (enhancer of zeste 1 polycomb repressive complex 2 subunit)
- FADS3 (fatty acid desaturase 3)
- FBXW10B (F-box and WD repeat domain containing 10B)
- FCAR (Fc alpha receptor)
- FCMR (Fc mu receptor)
- FLOT1 (flotillin 1)
- FOXC1 (forkhead box C1)
- FTH1 (ferritin heavy chain 1)
- FTH1P5 (ferritin heavy chain 1 pseudogene 5)
- FZR1 (fizzy and cell division cycle 20 related 1)
- GABARAPL1 (GABA type A receptor associated protein like 1)
- GNAQ (G protein subunit alpha q)
- GNLY (granulysin)
- GPR183 (G protein-coupled receptor 183)
- GPRIN2 (G protein regulated inducer of neurite outgrowth 2)
- GRAMD1B (GRAM domain containing 1B)
- GTF2A1 (general transcription factor IIA subunit 1)
- H4C4 (H4 clustered histone 4)
- IL1RN (interleukin 1 receptor antagonist)
- INA (internexin neuronal intermediate filament protein alpha)
- ISG15 (ISG15 ubiquitin like modifier)
- KAZALD1 (Kazal type serine peptidase inhibitor domain 1)
- KCNS1 (potassium voltage-gated channel modifier subfamily S member 1)
- KIAA0319L (KIAA0319 like)
- KYNU (kynureninase)
- LAMB3 (laminin subunit beta 3)
- MCAM (melanoma cell adhesion molecule)
- MISP (mitotic spindle positioning)
- MLLT3 (MLLT3 super elongation complex subunit)
- MMP17 (matrix metallopeptidase 17)
- MRC2 (mannose receptor C-type 2)
- MX1 (MX dynamin like GTPase 1)
- MX2 (MX dynamin like GTPase 2)
- NDRG3 (NDRG family member 3)
- NEB (nebulin)
- NF2 (NF2, moesin-ezrin-radixin like (MERLIN) tumor suppressor)
- NR2C1 (nuclear receptor subfamily 2 group C member 1)
- NR4A2 (nuclear receptor subfamily 4 group A member 2)
- NR4A3 (nuclear receptor subfamily 4 group A member 3)
- OASL (2'-5'-oligoadenylate synthetase like)
- OLR1 (oxidized low density lipoprotein receptor 1)
- PCDHGA8 (protocadherin gamma subfamily A, 8)
- PDE4B (phosphodiesterase 4B)
- PLSCR1 (phospholipid scramblase 1)
- PRKAG2 (protein kinase AMP-activated non-catalytic subunit gamma 2)
- PRKAR1A (protein kinase cAMP-dependent type I regulatory subunit alpha)
- PTBP3 (polypyrimidine tract binding protein 3)
- PTPN2 (protein tyrosine phosphatase non-receptor type 2)
- RASAL2 (RAS protein activator like 2)
- RECQL5 (RecQ like helicase 5)
- ROCK2 (Rho associated coiled-coil containing protein kinase 2)
- SDC2 (syndecan 2)
- SERPINH1 (serpin family H member 1)
- SH3TC1 (SH3 domain and tetratricopeptide repeats 1)
- SIPA1L1 (signal induced proliferation associated 1 like 1)
- SLC16A10 (solute carrier family 16 member 10)
- SLC35A2 (solute carrier family 35 member A2)
- SMAD5 (SMAD family member 5)
- SP110 (SP110 nuclear body protein)
- SQSTM1 (sequestosome 1)
- ST3GAL2 (ST3 beta-galactoside alpha-2,3-sialyltransferase 2)
- STRN (striatin)
- SYCP2 (synaptonemal complex protein 2)
- TAS2R10 (taste 2 receptor member 10)
- THBS1 (thrombospondin 1)
- TRAF3IP2 (TRAF3 interacting protein 2)
- TYMP (thymidine phosphorylase)
- UBR4 (ubiquitin protein ligase E3 component n-recognin 4)
- VPS41 (VPS41 subunit of HOPS complex)
- WDR25 (WD repeat domain 25)
- ZFAND5 (zinc finger AN1-type containing 5)
- ZSCAN12 (zinc finger and SCAN domain containing 12)

Decreased expression (100):
A4GNT, ADORA3, AGPAT3, AMH, BGLAP, BTBD18, C3orf18, CAMK4, CAMTA1, CBFA2T3, CD320, CDK20, CDKL3, CHRNA5, CLEC4E, CRELD1, CTC1, DDN, DEPTOR, DNM3, DTX4, DYNC2H1, EEF2KMT, EFNA3, EFNA4,
EHMT1, EMID1, ERCC6L, FBXL7, GABRA2, GALE, GIPC1, GNRH1, GPATCH3, GPR15, GPR21, GPX2, H2AC13, H2AC14, HCG4, HDAC7, HERC6, HOXA10, HSPA2, IFI6, IRS1, JMJD4, KIF24, KLHL36, KLRG1,
LGALS4, LHFPL2, LY6E, LY6G6C, LZTS3, MAPK10, MAPK13, MIR22HG, MRPL52, MUL1, NECTIN2, NINJ2, NOCT, NTSR1, NXN, NXPH4, OVGP1, P4HA2, PAFAH1B2, PEX26, PIM2, PKIG, PLEKHA1, PLS1, POLL,
PRR7, PTPRS, QSER1, RAB33A, RCAN3, RRS1, SH2D4A, SLC5A2, SPAG4, SPATA2L, TCTN1, TCTN2, TJP2, TNS2, TYW2, VEGFC, VPS50, WDR62, WNT16, YPEL1, YY2, ZCWPW1, ZNF215, ZNF276, ZSCAN31
